# CPC006 SKLU1 6H-7b-cis-10.0

Organism: Homo sapiens
Source: Enrichr library LINCS L1000 Chem Pert
Set type: genes differentially expressed after treatment with a drug or compound
Resource: https://clue.io/

Up-regulated or higher (100):
ABCB6, ADAMTS7, ADRA1A, ALPK1, AMZ2, AP1S1, ARHGAP19, ARHGDIA, ATN1, BRCA2, CACNA1I, CALU, CAPN10, CAST, CCL17, CCNB1, CDKL3, CHD5, DICER1, DSG2, ELAC2, ESR1, EVL, FKBP1A, FRMPD1,
GNL3L, GPRASP3, GUCY1B1, GYG2, HERC6, HNRNPA3, HSP90B1, IFNA14, IGF1R, IL13RA1, IL16, ITGB3, IVD, KAT7, KCNH6, KCNQ2, KDM3A, KHDRBS3, KIF5C, KLHL20, KLHL23, KRIT1, LILRA2, LIMCH1, LOC100507009,
LOC145678, MAP2K2, MAP3K7CL, MEIS3P1, MELK, MEST, MTMR7, NBR1, NCR3, NOX1, NPAS1, NR0B1, NR0B2, NRG1, NRIP3, PATZ1, PMS2P3, PPFIBP2, PPIA, PSMA7, PTK2B, PTPN22, RBKS, SIGLEC8, SPICE1,
SPIDR, TAPBPL, TATDN2, TBC1D1, TGFBR2, TGM2, TIMP3, TMPO, TPI1, XK, YIPF1, ZBTB35, ZNF783, ZNF787, ZNF79, ZNF93, ZNHIT1, ZNHIT2, ZNHIT3, ZNHIT6, ZRSR2, ZSCAN12, ZSCAN16, ZYX, ZZEF1

Down-regulated or lower (60):
BEX4, AMMECR1, PAX8, LPGAT1, ATP2A3, KCNK7, COBLL1, NALF2, HLA-DMA, INPP1, AKR1C1, PCLAF, FDFT1, CAT, CTSH, CPNE3, VCAN, ARSL, GPRC5B, IGF2R, GATA3, DNAH9, NOSIP, ENPP1, AMIGO2,
GP2, KHDC4, FAM13A, ARHGEF17, CACNB1, CDC14B, AKIRIN2-AS1, RAB31, SFN, GGTLC2, MTERF3, DLK2, CASP6, TWF2, EED, CENPS, ASMT, ACTL7A, HSPA1A, MAPKBP1, BRD4, ARSD, APBB2, COL19A1, TMEM230,
AMDHD2, FAM162A, ETHE1, PPP1R17, AICDA, ATP2C1, TUBB6, PTPN1, CYP3A43, CNOT7
